Organism: Homo sapiens
Source: Harmonizome dataset CM4AI KOLF21J CRISPRi Gene Perturbation Atlas
Set type: gene perturbation
Association: gene-gene perturbation associations by differential expression of gene A following perturbation of gene B
Measurement: gene expression by RNA-seq

Increased expression (257):
SLC6A3, GLUD2, PDYN, ZNF467, PNMA5, AMTN, KCNJ4, SLC15A5, FAM90A1, DMRTC1B, XCL1, TNFSF13, CRB1, NXPH4, FGD2, ZNF503, CHRND, SACK1A, SLC26A4, ROBO4, CD1C, SPINK1, CYP2E1, TMEM176B, PRELP,
RFPL3, GUCY2D, C9orf152, CPLX4, HLA-DPA1, CYP7A1, LVRN, SLC22A9, SLC22A7, PRSS22, DHRS9, AMPD1, ANKRD30A, GPD1, GALR2, PRDM16, LCN15, CLEC5A, KIF2B, COPZ2, ADAT3, MUC22, TREML2, IL2RG, TAS2R13,
GRIN2C, PRDM12, ICAM5, SELPLG, TEKTL1, HBG2, ELOVL3, KRT86, FOXN4, SMPX, C10orf53, GCSAM, MAGIX, MS4A3, RNF183, LRRN4CL, AVPR1A, GBP3, SPMAP2, PVALEF, CLEC20A, GSTT4, PLPP4, DNAAF8, H1-6,
H2BC1, NECTIN4, SLC7A13, GBP4, UGT2A1, ROPN1, WNT9B, OAS1, PCDHA1, PCDHA3, CAPN14, PLCXD3, P2RY8, NTRK1, PLVAP, SRPX2, TPBGL, CD6, DEFB1, IRF7, FGFBP2, LECT2, PRRT4, BHLHA9, NHLRC4,
C1orf162, CKM, HPR, MAL, DSG1, TEX101, CD96, TF, ZNF365, PCDHGB4, SCT, PCDHGB5, CCL22, KISS1, COL17A1, IGFBP7, NPIPB15, PCDH12, EPHA10, MAGEB17, KLK6, KLK15, DES, P2RX3, LIN7B,
CTRB1, GRIN1, ZNF703, KCNN4, GLT1D1, AGXT2, TPSB2, ENTPD8, KCNF1, POU2AF1, CBX8, GABRR3, P2RY13, RUMY3, ZNF541, CLDN34, CXCR4, ANKRD63, HSPA1L, LRRIQ3, KLF4, ERICH6B, IL36R, ANKRD53, NTSR2,
PRAP1, RTN4RL1, KIF19, GALNT5, TSKS, GPR179, CLCNKB, TM4SF19, ATP6V0D2, GOLGA8H, TMPRSS13, GPRC5A, FKBP1C, SFTA2, CHIA, ZNF831, ASAH2, LAMP5, ITPKA, SLFN12L, GDPD4, ADGRD1, QRFP, LAMB3, TYR,
POU4F1, FZD1, ACSM1, ART1, PTGDS, ABCA10, LAMB4, AMER3, HHIPL2, CYP2C19, EIF4E1B, LMOD3, NR4A2, ACOT6, RBKS, RNF113A, PELI3, CCNA1, PLEKHN1, SEMA3G, PPP1R42, LHCGR, C1QTNF2, ASCL2, FRAT1,
PARP10, EFHB, PGP, LTBR, ZNHIT3, TMEM97, TMPRSS11E, NDNF, ARF6, ZNHIT2, CASKIN1, LRRC1, ZNF470, RMP24, CDO1, FADD, ZIC1, PCDHA12, FN3KRP, LOXL1, NISCH, SLC39A8, YBEY, SLC52A2, KNTC1,
SYDE1, CPAP, MPV17, TMOD4, ZEB2, TMEM229B, IP6K1, ANKS6, TUBB6, ST8SIA2, EMC7, TFB1M, DENND2C, PSMA1, RGS12, RCN3, GAS2, CLPP, NCAM1, VPS54, MRPL18, CUTC, ZBTB41, DYNC1LI1, ZNF649,
MPP2, RPS19BP1, USF2, F2RL1, PMEL, CREG1, MAK16

Decreased expression (113):
- LGR6 (leucine rich repeat containing G protein-coupled receptor 6)
- SMIM47 (small integral membrane protein 47)
- VCX3A (variable charge X-linked 3A)
- FCRL5 (Fc receptor like 5)
- MROH5 (maestro heat like repeat family member 5 (gene/pseudogene))
- MFAP4 (microfibril associated protein 4)
- NGEF (neuronal guanine nucleotide exchange factor)
- BATF2 (basic leucine zipper ATF-like transcription factor 2)
- IGSF22 (immunoglobulin superfamily member 22)
- SCART1 (scavenger receptor family member expressed on T cells 1)
- GSG1 (germ cell associated 1)
- NLRP2 (NLR family pyrin domain containing 2)
- NR2F2 (nuclear receptor subfamily 2 group F member 2)
- GALR3 (galanin receptor 3)
- C10orf67 (chromosome 10 open reading frame 67)
- HAP1 (huntingtin associated protein 1)
- BBS12 (Bardet-Biedl syndrome 12)
- ARHGEF25 (Rho guanine nucleotide exchange factor 25)
- SYCP1 (synaptonemal complex protein 1)
- PEX12 (peroxisomal biogenesis factor 12)
- GNAT2 (G protein subunit alpha transducin 2)
- PANO1 (proapoptotic nucleolar protein 1)
- FKBP6 (FKBP prolyl isomerase family member 6 (inactive))
- PCDHGA9 (protocadherin gamma subfamily A, 9)
- SLA2 (Src like adaptor 2)
- DNAI7 (dynein axonemal intermediate chain 7)
- DND1 (DND microRNA-mediated repression inhibitor 1)
- GBA1 (glucosylceramidase beta 1)
- CLEC4A (C-type lectin domain family 4 member A)
- CPLANE2 (ciliogenesis and planar polarity effector complex subunit 2)
- DEFB131B (defensin beta 131B)
- CHCT1 (CHD1 helical C-terminal domain containing 1)
- CCDC175 (coiled-coil domain containing 175)
- UPK1B (uroplakin 1B)
- HGD (homogentisate 1,2-dioxygenase)
- NSG2 (neuronal vesicle trafficking associated 2)
- SMIM38 (small integral membrane protein 38)
- GNGT2 (G protein subunit gamma transducin 2)
- NME8 (NME/NM23 family member 8)
- ZC3H11A (zinc finger CCCH-type containing 11A)
- LCN2 (lipocalin 2)
- LOC112694756 (uncharaterized LOC112694756)
- SOWAHD (sosondowah ankyrin repeat domain family member D)
- B4GAT1-DT (B4GAT1 divergent transcript)
- NUMA1 (nuclear mitotic apparatus protein 1)
- ZBTB18 (zinc finger and BTB domain containing 18)
- OPLAH (5-oxoprolinase, ATP-hydrolysing)
- RNF207 (ring finger protein 207)
- KIAA0232 (KIAA0232)
- ADAMTS5 (ADAM metallopeptidase with thrombospondin type 1 motif 5)
- LUZP2 (leucine zipper protein 2)
- PTPN9 (protein tyrosine phosphatase non-receptor type 9)
- VPS16 (VPS16 core subunit of CORVET and HOPS complexes)
- SMKR1 (small lysine rich protein 1)
- ZNF230 (zinc finger protein 230)
- STK3 (serine/threonine kinase 3)
- CSTF2 (cleavage stimulation factor subunit 2)
- TOM1 (target of myb1 membrane trafficking protein)
- RAP1GAP (RAP1 GTPase activating protein)
- NUDT9 (nudix hydrolase 9)
- USP22 (ubiquitin specific peptidase 22)
- STRA6 (signaling receptor and transporter of retinol STRA6)
- RADX (RPA1 related single stranded DNA binding protein, X-linked)
- NDUFA10 (NADH:ubiquinone oxidoreductase subunit A10)
- VEGFC (vascular endothelial growth factor C)
- RC3H1 (ring finger and CCCH-type domains 1)
- SPAG1 (sperm associated antigen 1)
- PCDHB5 (protocadherin beta 5)
- BRD4 (bromodomain containing 4)
- ZNF785 (zinc finger protein 785)
- FERMT1 (FERM domain containing kindlin 1)
- H4C6 (H4 clustered histone 6)
- NKAIN3 (sodium/potassium transporting ATPase interacting 3)
- JADE1 (jade family PHD finger 1)
- HSPB8 (heat shock protein family B (small) member 8)
- ADSS2 (adenylosuccinate synthase 2)
- C12orf42 (chromosome 12 open reading frame 42)
- UQCRC1 (ubiquinol-cytochrome c reductase core protein 1)
- MARCHF10 (membrane associated ring-CH-type finger 10)
- TMBIM1 (transmembrane BAX inhibitor motif containing 1)
- PKNOX1 (PBX/knotted 1 homeobox 1)
- FCHSD2 (FCH and double SH3 domains 2)
- FBXO4 (F-box protein 4)
- SULT1A3 (sulfotransferase family 1A member 3)
- HMX2 (H6 family homeobox 2)
- TRAM2 (translocation associated membrane protein 2)
- PCDHB15 (protocadherin beta 15)
- PABIR3 (PABIR family member 3)
- GABRG1 (gamma-aminobutyric acid type A receptor subunit gamma1)
- SAMD8 (sterile alpha motif domain containing 8)
- TMEM160 (transmembrane protein 160)
- APOM (apolipoprotein M)
- FAM20A (FAM20A golgi associated secretory pathway pseudokinase)
- NDC80 (NDC80 kinetochore complex component)
- RAB12 (RAB12, member RAS oncogene family)
- PCYT2 (phosphate cytidylyltransferase 2, ethanolamine)
- RTL6 (retrotransposon Gag like 6)
- GABRE (gamma-aminobutyric acid type A receptor subunit epsilon)
- USP14 (ubiquitin specific peptidase 14)
- NUP88 (nucleoporin 88)
- GBA2 (glucosylceramidase beta 2)
- PFAS (phosphoribosylformylglycinamidine synthase)
- FAR1 (fatty acyl-CoA reductase 1)
- PAM16 (presequence translocase associated motor 16)
- POT1 (protection of telomeres 1)
- URB2 (URB2 ribosome biogenesis homolog)
- SLC66A2 (solute carrier family 66 member 2)
- ZBTB44 (zinc finger and BTB domain containing 44)
- ITGAV (integrin subunit alpha V)
- EXOSC9 (exosome component 9)
- ENC1 (ectodermal-neural cortex 1)
- L1TD1 (LINE1 type transposase domain containing 1)
- BCL3 (BCL3 transcription coactivator)

Gene list: MXI1
MAX interactor 1, dimerization protein. Expression of the c-myc gene, which produces an oncogenic transcription factor, is tightly regulated in normal cells but is frequently deregulated in human cancers. The protein encoded by this gene is a transcriptional repressor thought to negatively regulate MYC function, and is therefore a potential tumor suppressor. This protein inhibits the transcriptional activity of MYC by competing for MAX, another basic helix-loop-helix protein that binds to MYC and is required for its function. Defects in this gene are frequently found in patients with prostate tumors. Three alternatively spliced transcripts encoding different isoforms have been described. Additional alternatively spliced transcripts may exist but the products of these transcripts have not been verified experimentally. [provided by RefSeq, Jul 2008] (NCBI Entrez Gene Database, 4601)
